CPC012 HCC515 6H-s1030-10.0
Homo sapiens, Enrichr library LINCS L1000 Chem Pert

Set type: genes differentially expressed after treatment with a drug or compound
Resource: https://clue.io/

Up-regulated or higher (137):
- BTF3P11 (basic transcription factor 3 pseudogene 11)
- FOXC2 (forkhead box C2)
- ATAD2 (ATPase family AAA domain containing 2)
- GRIP2 (glutamate receptor interacting protein 2)
- NRG1 (neuregulin 1)
- BIRC5 (baculoviral IAP repeat containing 5)
- TANC2 (tetratricopeptide repeat, ankyrin repeat and coiled-coil containing 2)
- AGL (amylo-alpha-1,6-glucosidase and 4-alpha-glucanotransferase)
- EDA (ectodysplasin A)
- MELK (maternal embryonic leucine zipper kinase)
- DNTTIP2 (deoxynucleotidyltransferase terminal interacting protein 2)
- PPIB (peptidylprolyl isomerase B)
- C2CD2L (C2CD2 like)
- RBCK1 (RANBP2-type and C3HC4-type zinc finger containing 1)
- CPNE6 (copine 6)
- NAXD (NAD(P)HX dehydratase)
- HSPH1 (heat shock protein family H (Hsp110) member 1)
- C11orf71 (chromosome 11 open reading frame 71)
- CTBP2 (C-terminal binding protein 2)
- GNB5 (G protein subunit beta 5)
- HAVCR1 (hepatitis A virus cellular receptor 1)
- PNLIPRP2 (pancreatic lipase related protein 2 (gene/pseudogene))
- FOSL2 (FOS like 2, AP-1 transcription factor subunit)
- NREP (neuronal regeneration related protein)
- IL18RAP (interleukin 18 receptor accessory protein)
- DNASE1L3 (deoxyribonuclease 1L3)
- ARHGAP28 (Rho GTPase activating protein 28)
- ZNF586 (zinc finger protein 586)
- DHRS12 (dehydrogenase/reductase 12)
- EPHA3 (EPH receptor A3)
- DOCK6 (dedicator of cytokinesis 6)
- DPT (dermatopontin)
- GADD45A (growth arrest and DNA damage inducible alpha)
- DLGAP2 (DLG associated protein 2)
- FAH (fumarylacetoacetate hydrolase)
- HEY1 (hes related family bHLH transcription factor with YRPW motif 1)
- CCKBR (cholecystokinin B receptor)
- P2RY2 (purinergic receptor P2Y2)
- ITFG1 (integrin alpha FG-GAP repeat containing 1)
- CA5BP1 (carbonic anhydrase 5B pseudogene 1)
- PROS1 (protein S)
- PTPRC (protein tyrosine phosphatase receptor type C)
- VWA7 (von Willebrand factor A domain containing 7)
- IL22RA1 (interleukin 22 receptor subunit alpha 1)
- ANGEL2 (angel homolog 2)
- NPY (neuropeptide Y)
- RADX (RPA1 related single stranded DNA binding protein, X-linked)
- CDKN2A (cyclin dependent kinase inhibitor 2A)
- PRCP (prolylcarboxypeptidase)
- CAPN10 (calpain 10)
- DST (dystonin)
- RENBP (renin binding protein)
- ZP2 (zona pellucida glycoprotein 2)
- CNNM3 (cyclin and CBS domain divalent metal cation transport mediator 3)
- ASAP3 (ArfGAP with SH3 domain, ankyrin repeat and PH domain 3)
- GOLGA1 (golgin A1)
- CEP72 (centrosomal protein 72)
- POU3F2 (POU class 3 homeobox 2)
- NPM1 (nucleophosmin 1)
- CA12 (carbonic anhydrase 12)
- ZNF839 (zinc finger protein 839)
- AAK1 (AP2 associated kinase 1)
- ALDH7A1 (aldehyde dehydrogenase 7 family member A1)
- HES1 (hes family bHLH transcription factor 1)
- BATF (basic leucine zipper ATF-like transcription factor)
- APAF1 (apoptotic peptidase activating factor 1)
- CRISP1 (cysteine rich secretory protein 1)
- ISOC1 (isochorismatase domain containing 1)
- CCND2 (cyclin D2)
- ATP6V0A2 (ATPase H+ transporting V0 subunit a2)
- DICER1 (dicer 1, ribonuclease III)
- CALM3 (calmodulin 3)
- GNAI2 (G protein subunit alpha i2)
- NARS1 (asparaginyl-tRNA synthetase 1)
- ITGA7 (integrin subunit alpha 7)
- PATJ (PATJ crumbs cell polarity complex component)
- CCNA1 (cyclin A1)
- ETAA1 (ETAA1 activator of ATR kinase)
- CEACAM1 (CEA cell adhesion molecule 1)
- FZD9 (frizzled class receptor 9)
- ZNF84 (zinc finger protein 84)
- DSG2 (desmoglein 2)
- XK (X-linked Kx blood group antigen, Kell and VPS13A binding protein)
- COPS7B (COP9 signalosome subunit 7B)
- STUM (stum, mechanosensory transduction mediator homolog)
- ATXN2L (ataxin 2 like)
- GULP1 (GULP PTB domain containing engulfment adaptor 1)
- DTX2 (deltex E3 ubiquitin ligase 2)
- HSPA1L (heat shock protein family A (Hsp70) member 1 like)
- CCDC59 (coiled-coil domain containing 59)
- CTNNA1 (catenin alpha 1)
- IFT81 (intraflagellar transport 81)
- ARHGEF18 (Rho/Rac guanine nucleotide exchange factor 18)
- TAF7L (TATA-box binding protein associated factor 7 like)
- CFH (complement factor H)
- LILRB3 (leukocyte immunoglobulin like receptor B3)
- IGHM (immunoglobulin heavy constant mu)
- STX1A (syntaxin 1A)
- CAPRIN1 (cell cycle associated protein 1)
- PLS1 (plastin 1)
- C6orf47 (chromosome 6 open reading frame 47)
- COPS8 (COP9 signalosome subunit 8)
- DPM2 (dolichyl-phosphate mannosyltransferase subunit 2, regulatory)
- PAGR1 (PAXIP1 associated glutamate rich protein 1)
- LPCAT4 (lysophosphatidylcholine acyltransferase 4)
- APBA1 (amyloid beta precursor protein binding family A member 1)
- CLNS1A (chloride nucleotide-sensitive channel 1A)
- COCH (cochlin)
- NRXN2 (neurexin 2)
- TALDO1 (transaldolase 1)
- VCAM1 (vascular cell adhesion molecule 1)
- CHRDL1 (chordin like 1)
- ANKRA2 (ankyrin repeat family A member 2)
- FPGS (folylpolyglutamate synthase)
- ITSN1 (intersectin 1)
- APRT (adenine phosphoribosyltransferase)
- DTNA (dystrobrevin alpha)
- ERBIN (erbb2 interacting protein)
- NPM3 (nucleophosmin/nucleoplasmin 3)
- ACKR4 (atypical chemokine receptor 4)
- DNAH3 (dynein axonemal heavy chain 3)
- CALD1 (caldesmon 1)
- COL4A3 (collagen type IV alpha 3 chain)
- IFT74 (intraflagellar transport 74)
- ST8SIA3 (ST8 alpha-N-acetyl-neuraminide alpha-2,8-sialyltransferase 3)
- DLEC1 (DLEC1 cilia and flagella associated protein)
- CCDC144A (coiled-coil domain containing 144A)
- EXOG (exo/endonuclease G)
- HNRNPA3 (heterogeneous nuclear ribonucleoprotein A3)
- EIF4B (eukaryotic translation initiation factor 4B)
- MAP3K4 (mitogen-activated protein kinase kinase kinase 4)
- APOE (apolipoprotein E)
- ALG8 (ALG8 alpha-1,3-glucosyltransferase)
- KDM4A (lysine demethylase 4A)
- ARL4C (ARF like GTPase 4C)
- WASHC3 (WASH complex subunit 3)
- B9D2 (B9 domain containing 2)

Down-regulated or lower (85):
- AASDHPPT (aminoadipate-semialdehyde dehydrogenase-phosphopantetheinyl transferase)
- ADM (adrenomedullin)
- ADSL (adenylosuccinate lyase)
- AKR1C1 (aldo-keto reductase family 1 member C1)
- AKTIP (AKT interacting protein)
- AMACR (alpha-methylacyl-CoA racemase)
- APAF1 (apoptotic peptidase activating factor 1)
- ARHGAP32 (Rho GTPase activating protein 32)
- ARHGEF40 (Rho guanine nucleotide exchange factor 40)
- ARL3 (ARF like GTPase 3)
- ASGR1 (asialoglycoprotein receptor 1)
- ASGR2 (asialoglycoprotein receptor 2)
- ATP6V0E1 (ATPase H+ transporting V0 subunit e1)
- B3GALT1 (beta-1,3-galactosyltransferase 1)
- BAHCC1 (BAH domain and coiled-coil containing 1)
- BBS4 (Bardet-Biedl syndrome 4)
- BHLHE40 (basic helix-loop-helix family member e40)
- BIN1 (bridging integrator 1)
- BMP7 (bone morphogenetic protein 7)
- C11ORF48
- CASKIN2 (CASK interacting protein 2)
- CASP3 (caspase 3)
- CCL18 (C-C motif chemokine ligand 18)
- CCL5 (C-C motif chemokine ligand 5)
- CDHR1 (cadherin related family member 1)
- CEP97 (centrosomal protein 97)
- CISD1 (CDGSH iron sulfur domain 1)
- CLCNKB (chloride voltage-gated channel Kb)
- CROCC (ciliary rootlet coiled-coil, rootletin)
- CRYZ (crystallin zeta)
- CYP2A7P1 (cytochrome P450 family 2 subfamily A member 7 pseudogene 1)
- DAXX (death domain associated protein)
- DCAF7 (DDB1 and CUL4 associated factor 7)
- DDX3X (DEAD-box helicase 3 X-linked)
- DDX43 (DEAD-box helicase 43)
- DKK4 (dickkopf Wnt signaling pathway inhibitor 4)
- DMAC2L (distal membrane arm assembly component 2 like)
- DSP (desmoplakin)
- DUSP4 (dual specificity phosphatase 4)
- EHBP1 (EH domain binding protein 1)
- EHMT1 (euchromatic histone lysine methyltransferase 1)
- EMILIN2 (elastin microfibril interfacer 2)
- EPHB1 (EPH receptor B1)
- ERAP1 (endoplasmic reticulum aminopeptidase 1)
- ERLIN1 (ER lipid raft associated 1)
- FAM120A (family with sequence similarity 120 member A)
- FAM149B1 (family with sequence similarity 149 member B1)
- FBXO42 (F-box protein 42)
- FOXI1 (forkhead box I1)
- GAA (alpha glucosidase)
- GABRB3 (gamma-aminobutyric acid type A receptor subunit beta3)
- GAPDH (glyceraldehyde-3-phosphate dehydrogenase)
- GATA3 (GATA binding protein 3)
- GPR137 (G protein-coupled receptor 137)
- GRIN1 (glutamate ionotropic receptor NMDA type subunit 1)
- H3C8 (H3 clustered histone 8)
- HEG1 (heart development protein with EGF like domains 1)
- HILPDA (hypoxia inducible lipid droplet associated)
- IL4R (interleukin 4 receptor)
- KDELR2 (KDEL endoplasmic reticulum protein retention receptor 2)
- KNG1 (kininogen 1)
- LINC01565 (long independently transcribed non-coding RNA 1565)
- METRN (meteorin, glial cell differentiation regulator)
- MYO1F (myosin IF)
- NUSAP1 (nucleolar and spindle associated protein 1)
- PCLAF (PCNA clamp associated factor)
- PCM1 (pericentriolar material 1)
- PHKB (phosphorylase kinase regulatory subunit beta)
- PLXNA1 (plexin A1)
- RECK (reversion inducing cysteine rich protein with kazal motifs)
- RFX5 (regulatory factor X5)
- RPL18 (ribosomal protein L18)
- SH3BP5 (SH3 domain binding protein 5)
- SHB (SH2 domain containing adaptor protein B)
- SLC5A6 (solute carrier family 5 member 6)
- SMNDC1 (survival motor neuron domain containing 1)
- SPPL2B (signal peptide peptidase like 2B)
- SPTAN1 (spectrin alpha, non-erythrocytic 1)
- SSTR3 (somatostatin receptor 3)
- STAT5B (signal transducer and activator of transcription 5B)
- TMEM258 (transmembrane protein 258)
- TP53BP1 (tumor protein p53 binding protein 1)
- TSPAN3 (tetraspanin 3)
- TUBB6 (tubulin beta 6 class V)
- XBP1 (X-box binding protein 1)
